Silenced gene: TAB2
Species: Homo sapiens
Database: CM4AI KOLF21J CRISPRi Gene Perturbation Atlas, Harmonizome

Up-regulated genes (249):
IGFBP2, CCL5, CLEC19A, SUFU, LORICRIN, RNF227, C6orf118, OR2B11, UNCX, CLEC5A, ARHGEF26, TMCO5A, IL17RA, LRRC37A, NFILZ, KCNJ15, CD6, CLDN2, PTGER4, SLC26A9, WFDC3, OR56B4, GJA3, SPATA31C2, RHCG,
C11orf91, TSKS, ZAP70, MMP13, C1orf232, HNRNPH3, FNDC9, FOLR2, OR1B1, CD19, PROS1, KLK4, PRB4, EDN1, SIGLEC5, RTP1, IL17REL, DNAAF1, IRAG2, CSNK2A2IP, SPRN, TPI1, S100P, ABCC12, PADI3,
CCDC102B, RANBP2, PCDHAC2, XKR3, CLNS1A, NPTXR, C9orf152, SLC43A3, SPI1, WNT8B, CHRDL2, GSDMC, RPL6, NDUFA11, PRSS41, WFDC9, TPH1, SFXN5, ANKRD34A, SLC6A2, AMER3, OR56A4, HSD17B6, CLXN, SLC45A2,
SERF1A, PPP1R14D, OR5B2, CD34, GALNT5, ERP27, LARP7, CRTAM, APOD, LDHA, PRR4, CFB, LRRC72, HTD2, MRC1, CBX1, CCDC62, HPGDS, MTCL3, R3HDML, GPR85, HRCT1, TG, DDX25, DPYSL5,
NAGPA, ETV3L, LRRC31, ROPN1B, TMEM132C, SLC61A1, IFIT5, ZSCAN5B, TEX35, THBD, FYB1, SLC22A16, BMX, EZH2, CIBAR2, GMEB1, H3-5, CLEC17A, PLVAP, SSTR3, COXFA4L2, CPA1, SREBF1, WNT16, HRH1,
SATB1, SIGLEC7, TRPM8, RGS21, FSD1L, CHRNA6, TRAPPC5, ZNF835, DDO, GK3, PRSS36, POTEE, NOTCH4, THTPA, ADH1C, MZB1, IKZF4, CSK, H1-8, MAPK3, ATP6V1H, CSF1R, JCHAIN, GPX6, TTC17,
ZNF8, EHF, SLC11A1, ZNF316, TMEM255A, FMOD, CD8A, MCRIP2, ASPN, HSPG2, PPP1R14C, CPLX2, CLCF1, CHI3L2, MINDY4B, RFX6, TECRL, ADRB2, KCNJ9, DOK2, SAA4, SPAG8, FNDC5, SOX21, PARP2,
COCH, PELO, CFHR3, MSGN1, CEP295NL, B4GALNT2, DNAH2, ZNF536, ZYX, LMX1A, SPEF1, IRAK4, TEX38, LTK, PLEC, MYH13, GPKOW, SLC6A17, CCDC170, PVALB, STK39, GJD2, INTS6L, DRC7, ANKRD52,
RPL13A, RTCB, SRPX2, H4C14, ELAVL4, SHISA7, MEIOSIN, PIWIL1, ZNF436, NCAPG2, SYT15, ZNF830, RASSF6, SFTPB, LBHD1, CYP4F12, SCRT2, BTNL8, SNURF, RLBP1, ANXA8, OR2L3, ARL5C, WNT6, SPATA22,
FREM1, CHRNA3, EDN3, CLDN9, SLC35G2, NRIP3, CHTF8, GALK1, TUBAL3, AP3M2, NPIPB8, GP2, PTCRA, RPN1, TAS1R1, TPBGL, KRTAP3-1, NXPH3, OLA1, LOC128125816, ANKRD35, TAS2R19, TSPO, UBALD2
